Gene set: BRD-K33272502_DG-041_HA1E_24.0_h_40.0_um
Species: Homo sapiens
Database: Harmonizome dataset LINCS L1000 CMAP Signatures of Differentially Expressed Genes for Small Molecules
Set type: small molecule perturbation
Association: gene-small molecule associations by differential expression of gene following small molecule perturbation
Measurement: gene expression by L1000 assay

Increased expression (109):
- 1060P11.3
- A2M (alpha-2-macroglobulin)
- ABCG2 (ATP binding cassette subfamily G member 2 (JR blood group))
- AIM2 (absent in melanoma 2)
- AKR1C2 (aldo-keto reductase family 1 member C2)
- ALOX5AP (arachidonate 5-lipoxygenase activating protein)
- ASNS (asparagine synthetase (glutamine-hydrolyzing))
- ASS1 (argininosuccinate synthase 1)
- BLVRB (biliverdin reductase B)
- BPIFA1 (BPI fold containing family A member 1)
- C1QA (complement C1q A chain)
- C1QB (complement C1q B chain)
- C5AR1 (complement C5a receptor 1)
- CA1 (carbonic anhydrase 1)
- CA2 (carbonic anhydrase 2)
- CARS1 (cysteinyl-tRNA synthetase 1)
- CCL4 (C-C motif chemokine ligand 4)
- CD14 (CD14 molecule)
- CD163 (CD163 molecule)
- CD84 (CD84 molecule)
- CDC34 (cell division cycle 34, ubiquitin conjugating enzyme)
- CEBPB (CCAAT enhancer binding protein beta)
- CEBPG (CCAAT enhancer binding protein gamma)
- CES1 (carboxylesterase 1)
- CHGB (chromogranin B)
- CHI3L1 (chitinase 3 like 1)
- CHI3L2 (chitinase 3 like 2)
- CKAP4 (cytoskeleton associated protein 4)
- COG5 (component of oligomeric golgi complex 5)
- COLEC12 (collectin subfamily member 12)
- CPM (carboxypeptidase M)
- CXCL13 (C-X-C motif chemokine ligand 13)
- CYBB (cytochrome b-245 beta chain)
- DDIT3 (DNA damage inducible transcript 3)
- DLK1 (delta like non-canonical Notch ligand 1)
- DNAJB9 (DnaJ heat shock protein family (Hsp40) member B9)
- EFS (embryonal Fyn-associated substrate)
- FBN2 (fibrillin 2)
- FCER1G (Fc epsilon receptor Ig)
- FCGBP (Fc gamma binding protein)
- FXYD6 (FXYD domain containing ion transport regulator 6)
- G6PD (glucose-6-phosphate dehydrogenase)
- GCLC (glutamate-cysteine ligase catalytic subunit)
- GLRX (glutaredoxin)
- GLUL (glutamate-ammonia ligase)
- GNLY (granulysin)
- GTPBP2 (GTP binding protein 2)
- HERPUD1 (homocysteine inducible ER protein with ubiquitin like domain 1)
- HES1 (hes family bHLH transcription factor 1)
- HMOX1 (heme oxygenase 1)
- HSPA13 (heat shock protein family A (Hsp70) member 13)
- HYOU1 (hypoxia up-regulated 1)
- IFNGR1 (interferon gamma receptor 1)
- IFRD1 (interferon related developmental regulator 1)
- ITGAM (integrin subunit alpha M)
- ITM2A (integral membrane protein 2A)
- KCNJ2 (potassium inwardly rectifying channel subfamily J member 2)
- KCTD12 (potassium channel tetramerization domain containing 12)
- KDM5B (lysine demethylase 5B)
- KYNU (kynureninase)
- LAMP3 (lysosome associated membrane protein 3)
- LGALS8 (galectin 8)
- LIMCH1 (LIM and calponin homology domains 1)
- LMO3 (LIM domain only 3)
- LPAR6 (lysophosphatidic acid receptor 6)
- LTF (lactotransferrin)
- MARCHF6 (membrane associated ring-CH-type finger 6)
- ME1 (malic enzyme 1)
- MKNK1 (MAPK interacting serine/threonine kinase 1)
- MOCOS (molybdenum cofactor sulfurase)
- MUC5B (mucin 5B, oligomeric mucus/gel-forming)
- NAMPT (nicotinamide phosphoribosyltransferase)
- NEBL (nebulette)
- NFIL3 (nuclear factor, interleukin 3 regulated)
- NIBAN1 (niban apoptosis regulator 1)
- NUCB2 (nucleobindin 2)
- NUPR1 (nuclear protein 1, transcriptional regulator)
- PAPSS2 (3'-phosphoadenosine 5'-phosphosulfate synthase 2)
- PEG3 (paternally expressed 3)
- PLD3 (phospholipase D family member 3)
- PLPP3 (phospholipid phosphatase 3)
- PPARD (peroxisome proliferator activated receptor delta)
- PTN (pleiotrophin)
- RCBTB2 (RCC1 and BTB domain containing protein 2)
- RGCC (regulator of cell cycle)
- S100P (S100 calcium binding protein P)
- SAMSN1 (SAM domain, SH3 domain and nuclear localization signals 1)
- SDF2L1 (stromal cell derived factor 2 like 1)
- SFTPA2 (surfactant protein A2)
- SFTPB (surfactant protein B)
- SLC1A3 (solute carrier family 1 member 3)
- SLC33A1 (solute carrier family 33 member 1)
- SLC7A11 (solute carrier family 7 member 11)
- SOX11 (SRY-box transcription factor 11)
- SQSTM1 (sequestosome 1)
- TDO2 (tryptophan 2,3-dioxygenase)
- TPBG (trophoblast glycoprotein)
- TRD (T cell receptor delta locus)
- TRDV3 (T cell receptor delta variable 3)
- TRIB3 (tribbles pseudokinase 3)
- TRIM13 (tripartite motif containing 13)
- TYROBP (transmembrane immune signaling adaptor TYROBP)
- USP3 (ubiquitin specific peptidase 3)
- VAV3 (vav guanine nucleotide exchange factor 3)
- VEGFA (vascular endothelial growth factor A)
- WARS1 (tryptophanyl-tRNA synthetase 1)
- XIST (X inactive specific transcript)
- XYLT1 (xylosyltransferase 1)
- ZNF331 (zinc finger protein 331)

Decreased expression (149):
- FAM162A (family with sequence similarity 162 member A)
- CALD1 (caldesmon 1)
- ARL6IP1 (ARL6 interacting reticulophagy regulator 1)
- ACTR2 (actin related protein 2)
- CCND1 (cyclin D1)
- RPS21 (ribosomal protein S21)
- TM4SF1 (transmembrane 4 L six family member 1)
- NUAK1 (NUAK family kinase 1)
- SNRPG (small nuclear ribonucleoprotein polypeptide G)
- CTSV (cathepsin V)
- DPEP1 (dipeptidase 1)
- DPYSL2 (dihydropyrimidinase like 2)
- DLC1 (DLC1 Rho GTPase activating protein)
- MARCKSL1 (MARCKS like 1)
- G3BP1 (G3BP stress granule assembly factor 1)
- PLS3 (plastin 3)
- CDH2 (cadherin 2)
- ENO1 (enolase 1)
- HMGN3 (high mobility group nucleosomal binding domain 3)
- APOA1 (apolipoprotein A1)
- F2R (coagulation factor II thrombin receptor)
- IGFBP7 (insulin like growth factor binding protein 7)
- NET1 (neuroepithelial cell transforming 1)
- HADH (hydroxyacyl-CoA dehydrogenase)
- CD59 (CD59 molecule (CD59 blood group))
- COMP (cartilage oligomeric matrix protein)
- CFI (complement factor I)
- HOXA5 (homeobox A5)
- CXCL12 (C-X-C motif chemokine ligand 12)
- DPYSL3 (dihydropyrimidinase like 3)
- TRAM2 (translocation associated membrane protein 2)
- LOC100505650
- GREM1 (gremlin 1, DAN family BMP antagonist)
- AURKA (aurora kinase A)
- ISG15 (ISG15 ubiquitin like modifier)
- DHCR24 (24-dehydrocholesterol reductase)
- CCL2 (C-C motif chemokine ligand 2)
- S100A10 (S100 calcium binding protein A10)
- PWP1 (PWP1 homolog, endonuclein)
- ZBTB18 (zinc finger and BTB domain containing 18)
- FLNA (filamin A)
- FBN1 (fibrillin 1)
- LAMP5 (lysosome associated membrane protein 5)
- NPY1R (neuropeptide Y receptor Y1)
- F2RL1 (F2R like trypsin receptor 1)
- CRISPLD2 (cysteine rich secretory protein LCCL domain containing 2)
- IL6ST (interleukin 6 cytokine family signal transducer)
- FAM171A1 (family with sequence similarity 171 member A1)
- CYB5A (cytochrome b5 type A)
- ALDOB (aldolase, fructose-bisphosphate B)
- NREP (neuronal regeneration related protein)
- MOK (MOK protein kinase)
- HNRNPA0 (heterogeneous nuclear ribonucleoprotein A0)
- SKP1 (S-phase kinase associated protein 1)
- ANXA3 (annexin A3)
- SEPTIN11 (septin 11)
- CRIP1 (cysteine rich protein 1)
- PCNA (proliferating cell nuclear antigen)
- VCAN (versican)
- CASP7 (caspase 7)
- HOXC6 (homeobox C6)
- SERPINE1 (serpin family E member 1)
- ACTN1 (actinin alpha 1)
- MYLK (myosin light chain kinase)
- ADD3 (adducin 3)
- CEMIP2 (cell migration inducing hyaluronidase 2)
- ALDOA (aldolase, fructose-bisphosphate A)
- STMN1 (stathmin 1)
- FZD7 (frizzled class receptor 7)
- LOX (lysyl oxidase)
- TMEM14A (transmembrane protein 14A)
- DDC (dopa decarboxylase)
- PLAT (plasminogen activator, tissue type)
- NEDD9 (neural precursor cell expressed, developmentally down-regulated 9)
- IGL (immunoglobulin lambda locus)
- PGK1 (phosphoglycerate kinase 1)
- ALCAM (activated leukocyte cell adhesion molecule)
- CRIP2 (cysteine rich protein 2)
- CBR3 (carbonyl reductase 3)
- CNDP2 (carnosine dipeptidase 2)
- SFPQ (splicing factor proline and glutamine rich)
- FST (follistatin)
- GALNT2 (polypeptide N-acetylgalactosaminyltransferase 2)
- PDLIM2 (PDZ and LIM domain 2)
- GGH (gamma-glutamyl hydrolase)
- CXCL14 (C-X-C motif chemokine ligand 14)
- ITGAV (integrin subunit alpha V)
- CCNG1 (cyclin G1)
- PLAU (plasminogen activator, urokinase)
- AK4 (adenylate kinase 4)
- DEFB1 (defensin beta 1)
- MATN2 (matrilin 2)
- SPARC (secreted protein acidic and cysteine rich)
- UBE2N (ubiquitin conjugating enzyme E2 N)
- JPT2 (Jupiter microtubule associated homolog 2)
- VCL (vinculin)
- CENPF (centromere protein F)
- KNG1 (kininogen 1)
- GLIPR1 (GLI pathogenesis related 1)
- MYBL2 (MYB proto-oncogene like 2)
- LMCD1 (LIM and cysteine rich domains 1)
- SMC4 (structural maintenance of chromosomes 4)
- NAT1 (N-acetyltransferase 1)
- EIF5A (eukaryotic translation initiation factor 5A)
- ITGBL1 (integrin subunit beta like 1)
- ERAP2 (endoplasmic reticulum aminopeptidase 2)
- THY1 (Thy-1 cell surface antigen)
- SPTAN1 (spectrin alpha, non-erythrocytic 1)
- RPS11 (ribosomal protein S11)
- ATP6V0E1 (ATPase H+ transporting V0 subunit e1)
- PRSS23 (serine protease 23)
- GADD45B (growth arrest and DNA damage inducible beta)
- IGFBP3 (insulin like growth factor binding protein 3)
- KLF2 (KLF transcription factor 2)
- RUNX1 (RUNX family transcription factor 1)
- COASY (Coenzyme A synthase)
- HMMR (hyaluronan mediated motility receptor)
- CYCS (cytochrome c, somatic)
- TFAP2B (transcription factor AP-2 beta)
- PEBP1 (phosphatidylethanolamine binding protein 1)
- PLK1 (polo like kinase 1)
- ALB (albumin)
- THBS2 (thrombospondin 2)
- EFEMP1 (EGF-like fibulin extracellular matrix protein 1)
- BST2 (bone marrow stromal cell antigen 2)
- L1CAM (L1 cell adhesion molecule)
- GSTM3 (glutathione S-transferase mu 3)
- CLTB (clathrin light chain B)
- MARCKS (myristoylated alanine rich protein kinase C substrate)
- LEF1 (lymphoid enhancer binding factor 1)
- JPT1 (Jupiter microtubule associated homolog 1)
- LUM (lumican)
- KLF6 (KLF transcription factor 6)
- PBK (PDZ binding kinase)
- ACAT2 (acetyl-CoA acetyltransferase 2)
- MYL9 (myosin light chain 9)
- LAPTM4B (lysosomal protein transmembrane 4 beta)
- LAMC1 (laminin subunit gamma 1)
- THBS1 (thrombospondin 1)
- LOXL1 (lysyl oxidase like 1)
- LGALS3BP (galectin 3 binding protein)
- ENC1 (ectodermal-neural cortex 1)
- LTBP2 (latent transforming growth factor beta binding protein 2)
- COL5A1 (collagen type V alpha 1 chain)
- CBX3 (chromobox 3)
- MYBL1 (MYB proto-oncogene like 1)
- SOX4 (SRY-box transcription factor 4)
- EBP (EBP cholestenol delta-isomerase)
- TPM1 (tropomyosin 1)
